Set: corticosterone-4064
Species: Homo sapiens
Database: Enrichr library Old CMAP
Set type: genes differentially expressed after treatment with a drug or compound
Resource: http://www.broadinstitute.org/cmap/

Up-regulated or higher (100):
ACTA1, ADCK2, AFF3, AGAP2, AGT, AKAP8L, ALOX12B, ALOX5, ANKH, APOC4, APPBP2, AQP4, ARNT2, ATP2B2, ATP6V0A4, CADM3, CCIN, CEACAM3, CHAD, CLEC3B, CNKSR2, CNTN5, COLEC10, CYP2C9, DBP,
DMBT1, DOK1, DOK2, DRC3, DUSP1, ELOVL5, FABP7, FBXW10B, FOXP3, G3BP1, GGT1, GJA9, GSTA1, GYG2, GZMM, HTR1F, HTR4, ICOSLG, IL1RN, ING4, ITM2A, IZUMO4, KIF1C, KL, KLK7,
KRT24, LAMA2, LIMD2, LMX1B, LRRC17, MAN1A2, MARK1, MST1L, N4BP2L2-IT2, NCAM1, NCF4, NF1, NPTX1, NPTX2, NXF2, PAPPA2, PBX1, PCSK6, PLCH1, PMFBP1, POLM, PPBP, PRM1, PVT1, RASGRP2,
RIF1, RRP12, SCD, SCNN1A, SEC14L5, SEMG2, SERPINB3, SIGLEC6, SLC35C1, SLC48A1, SMC1A, SPOCK3, SPRED2, SUGP1, SULT2B1, TEC, TLR1, TLR2, TRD, TRIM29, TRPM3, VAV2, WSB1, ZNF334, ZNF639

Down-regulated or lower (100):
AKAP5, ALG12, ALOX12P2, AMH, ANKRD7, ANP32A-IT1, ARHGEF10L, ASTN1, ATPAF2, BMP10, BRINP1, CCDC198, CCT6B, CINP, CNN1, CNTFR, COX6A2, CPAP, CPNE7, CTDP1, DSPP, DTX2, ECM1, EFNA3, EPN1,
ERN2, ERO1B, EXO5, EYA3, FAM120C, FURIN, GPRASP1, H2BC15, IFNA17, IL36RN, IQSEC2, IRAK4, KANSL1L, KCNS1, KDM8, KHDRBS2, KLF1, KLF13, LIME1, LIN7B, LINC01711, LOC100134017, LOC157562, LOC51152, LOXL3,
LRRC2, MAK, MAP3K7CL, MATN3, MOCS3, MTCP1, MTSS2, NOL10, OPA3, ORAI3, PBOV1, PDE6C, PKD1L1-AS1, PLCD1, PLD3, PODXL2, PPP1R3C, PPP2R3B, PSMB9, PSORS1C1, RAB40A, RAPSN, RSPH14, SAP30L-AS1, SAYSD1,
SCGB2A2, SCUBE3, SEC61A2, SLC16A6, SLC34A2, SLC46A3, SLC9A2, SLN, SPTLC3, SSTR4, STMN4, SULT1B1, TASL, TBKBP1, TFDP3, TPCN1, TRMT9B, TRPV1, TSGA10, VGF, XAB2, ZNF219, ZNF253, ZNF74, ZXDB
